Modules of co-essential genes from genome-wide CRISPR screens of cancer cell lines (Wainberg and others, 2021)
Organism: Homo sapiens
Each line gives the genes, then the name.

APOA2, ARHGAP30, ATP1B1, C1orf105, C1orf61, CD1B, DCAF6, DDR2, DEDD, DNM3, DPT, ETV3L, FCGR2B, FCRL3, FCRL4, FMO2, FMO3, GPA33, GPR161, GPR52, HAPLN2, ITLN2, LRRC52, MAEL, MPZL1, MYOC, NES, OR10J5, PAQR6, PVRL4, RRNAD1, RXFP4, RXRG, SELL, SELP, SLAMF1, SLAMF7, SLC25A44, SLC9C2, THBS3, TMCO1, TNFSF4, TOR3A, TTC24, UBQLN4, VANGL2, XCL1 -> Module 1040 (enriched for regulation of immune response)
ARID5B, C10orf113, GPR18, MBNL2, NACAD, POFUT1, POLK -> Module 1041
ATAD1, C10orf113, C18orf42, GPR39, LRRC70, MEIG1, SAR1B, SLC10A5, TAS2R50, ZNF560, ZNF586 -> Module 1042
C5orf15, FBXO44, GDF9, GPR88, IL3, IRF1, LOR, MCCC2, PCBD2, RAPGEF6, SEPT8, SLC22A5, TMED7, ZCCHC10 -> Module 1043 (enriched for protein heterooligomerization)
AACS, CDC42EP4, FAM109A, GPRC6A, MSI1, PLA2G1B, RAB11FIP2, TMEM116, TRAFD1 -> Module 1044
ABLIM3, ARHGEF37, ARSI, CAMK2A, CCDC69, CDX1, CSF1R, DPYSL3, EIF4EBP3, FAM71B, GLRA1, GPX3, IRGM, PCDHA13, PCDHA7, PRELID2, SLC36A3, TIGD6, ZBED8 -> Module 1045 (enriched for positive regulation of protein serine/threonine kinase activity)
ABCG4, BLID, GRAMD1B, HEPACAM, HEPN1, HYLS1, IGSF9B, MFRP, PATE3, THYN1, TMEM136, UBASH3B, VWA5A, ZNF202 -> Module 1046
BMP8A, C1QTNF2, CDK2AP1, COL1A2, GRAMD3, PCDHA6, SLC30A5, SNX24 -> Module 1047
ACTL7B, C2orf57, GRHL3, IGFBP2, PDE2A, PGM2L1, TM4SF18 -> Module 1048
GRIK2, LRIT3, LRRC15, LRRC3B, RSPO4, TCTE3 -> Module 1049 (enriched for perikaryon)
ADCY5, ALDH1L1, ARHGAP31, ASTE1, B4GALT4, BFSP2, BOC, C3orf27, CCDC37, CCDC80, CD200R1, CD96, CHST13, CHST2, CLDND1, DNAJB8, DZIP3, EFCAB12, ESYT3, FSTL1, GP9, GPR128, GPR15, GRK7, HMCES, IFT57, IMPG2, KIAA1257, KLF15, KY, LSAMP, MAATS1, MINA, NMNAT3, NPHP3, NXPE3, OR5K3, PLCXD2, PLSCR2, PXYLP1, RHO, SIDT1, SLC12A8, SLC15A2, SLC41A3, SNX4, TAGLN3, TMPRSS7, TPRA1, TXNRD3NB, UPK1B, UROC1, WDR5B, ZPLD1 -> Module 1050
ABRA, GRP, KLF11, MRC1, OR56B4, SLC30A3, TMPRSS11E -> Module 1051
ADPGK, DERL1, GSR, NFE2L2, PGD, RPE, RPIA, SLC33A1, SLC35B4, SUCO, TAPT1, TKT -> Module 1052 (enriched for endoplasmic reticulum unfolded protein response)
C1orf110, CD244, GSTK1, HIRIP3, ODF3B, OR10Z1, SLC36A1, SPRR4, TOMM40L, UHMK1 -> Module 1053 (enriched for ion transport)
CAGE1, CEP170, COL21A1, CTXN2, DNAH11, FAM231A, GPR98, HP, HPR, HSD17B7, MEIS1, MGAM, MROH2B, MRPS27, MXD1, NDUFA4, NEB, PARP14, PCNXL2, PDXDC1, PPIAL4D, PRRC2B, SEC16B, SLC24A1, ZNF705A -> Module 1054 (enriched for response to organic substance)
AFP, AGPAT9, AMBN, AMTN, ARL9, ART3, C4orf22, C4orf26, C4orf36, CCDC158, CCNG2, CCNI, CDKL2, CDS1, CXCL3, CXCL8, CXCL9, DCUN1D4, DMP1, ENAM, ENOPH1, FAM47E, FDCSP, GK2, GNRHR, GSX2, HNRNPDL, HPSE, KDR, KIT, LNX1, LRRC66, MEPE, NAA11, NAAA, NAP1L5, NMU, NPFFR2, PARM1, PDCL2, PDGFRA, PF4, PROL1, PRR27, RASGEF1B, RASL11B, RUFY3, SCARB2, SPATA18, STAP1, STBD1, SULT1B1, THAP9, THEGL, TMEM150C, TMPRSS11B, TMPRSS11E, UGT2A1, UGT2B4, UGT2B7 -> Module 1055 (enriched for biomineral tissue development)
GTF2A2, HAUS2, LSM5, NAA20, NSA2, ORC4, POLR1B, PSMA4, RPF2, SMC6, TTK, WDR33 -> Module 1056
CCNH, CDK7, CENPK, DIMT1, GEMIN5, GTF2A2, GTF2H1, GTF2H2, GTF2H2C, MNAT1, PPWD1, SKIV2L2, SNAPC1, SNAPC5, UTP15 -> Module 1057 (enriched for nucleotide-excision repair, preincision complex assembly)
CCNH, CDK7, DIMT1, GEMIN5, GEMIN6, GTF2A2, GTF2H1, GTF2H2, GTF2H2C, GTF2H3, MNAT1, PPWD1, SNAPC1, SNAPC5 -> Module 1058 (enriched for nucleotide-excision repair, preincision complex assembly)
ADAT2, ADAT3, C14orf166, CDIPT, DNLZ, DOLK, FDXR, GTF3C3, GTF3C4, GTF3C5, GTF3C6, MRE11A, RTCB, SRP9, THG1L, TIMM9, TPI1, TRMT6, TRMT61A -> Module 1059 (enriched for transcription by RNA polymerase III)
BUB3, C1orf109, CDK7, CIRH1A, CRCP, DAD1, DHX33, DPAGT1, FARSB, GTF3C2, MYBBP1A, OIP5, OSGEP, PELP1, POLR3H, POLR3K, POP5, PRMT5, RPP21, SPATA5L1, TRMT112, WDR18 -> Module 1060 (enriched for transcription by RNA polymerase III)
ALDH7A1, ARAP3, ARSK, C5orf15, CAST, EFNA5, GDF9, H2AFY, IL4, IL5, IRF1, LYRM7, MCCC2, NUDT12, PCBD2, PRR16, RAPGEF6, SEPT8, SLC22A5, SOWAHA, SPZ1, ST8SIA4, TMED7 -> Module 1061 (enriched for positive regulation of B cell proliferation)
BAMBI, C12orf75, CTBP1, HACE1, HNF1A, HNF4A, LIN28B, TMEM245 -> Module 1062 (enriched for glucose homeostasis)
AGBL5, APOB, ATRAID, C2orf70, CCDC88A, DHX57, DPYSL5, DTNB, EPAS1, GALM, GAREML, GCKR, HADHA, HADHB, HS1BP3, IFT172, KHK, KRTCAP3, MAPRE3, PLB1, PUM2, RHOB, TMEM214, TP53I3, TRIM54, ZNF512 -> Module 1063 (enriched for mitochondrial nucleoid)
GALNT5, GEN1, GRXCR1, HAT1, KIAA1279, ZNF540 -> Module 1064
ABLIM3, ARHGEF37, ARSI, CCDC69, CSF1R, FAM114A2, FAM71B, GLRA1, HAVCR2, PCDHA13, PCDHA7, PRELID2, SLC36A3, SOWAHA, TIGD6, TIMD4, ZBED8 -> Module 1065
ABCG4, ANKK1, APOA1, APOA5, APOC3, BACE1, C11orf87, C11orf88, C2CD2L, CCDC153, CLDN25, COLCA2, CRYAB, DLAT, DSCAML1, EXPH5, FXYD6, GUCY1A2, HTR3A, HTR3B, MPZL2, MPZL3, NXPE1, NXPE4, PHLDB1, POU2AF1, RAB39A, TIMM8B -> Module 1066 (enriched for cholesterol efflux)
CYB5R2, HBD, NAP1L4, OR52B6, PRSS53, SYT9, TPP1, ZNF214 -> Module 1067
BIRC7, HBG1, KIF12, MAMDC2, SCGB3A1, SIGLEC10 -> Module 1068 (enriched for hydrogen peroxide catabolic process)
CENPE, CKM, GAR1, HDHD3, LRRC15, RPL34, SPATA5 -> Module 1069
ARHGAP32, FEZ1, FLI1, HEBP2, KCNJ1, KCNJ5, TCTE3 -> Module 1070 (enriched for potassium ion import)
ANTXR1, HES1, MAT2B, PRR34, RASL10A, SH3PXD2B, TXNL4A -> Module 1071
C1QB, CDA, CLCN6, CLCNKA, ECE1, ESPN, FAM131C, FAM76A, GPR157, HTR6, LOC391003, LZIC, MMP23B, MTFR1L, NIPAL3, PER3, PLEKHG5, PRAMEF10, PRAMEF12, PRAMEF14, PRAMEF20, PRAMEF6, PRAMEF7, PRAMEF8, TMEM82, WDTC1, WNT4 -> Module 1072 (enriched for negative regulation of cell differentiation)
DES, GYPC, HGD, KCNT1, LTK, ORAI1, PLXNB1, RSPH10B -> Module 1073
FAM101A, GALNT2, HHLA2, KBTBD4, MTRNR2L4, NCALD, OSR2, PTGFR -> Module 1074
FTL, HIGD1A, MICU2, PERP, RASGRP3, TGM2, VEPH1 -> Module 1075 (enriched for mitochondrion)
CMTM8, DRD4, GPR26, HILPDA, SEMA4F, SGCB -> Module 1076 (enriched for arachidonic acid secretion)
ABLIM3, C5orf15, C5orf24, CDKL3, EIF4EBP3, GDF9, HINT1, HNRNPA0, IL3, IRF1, LEAP2, LYRM7, MCCC2, NUDT12, P4HA2, PCBD2, RAPGEF6, SEPT8, SLC22A5, TXNDC15, ZCCHC10 -> Module 1077
APOA2, ARHGAP30, ARHGEF11, ATP1B1, C1orf105, C1orf61, DCAF6, DCST1, DCST2, DEDD, DPT, EFNA4, ETV3L, FCGR2B, FCGR3A, FCRL3, FMO2, FMO3, GBA, GPA33, GPR161, GPR52, HAPLN2, ITLN2, KIAA1614, LRRC52, METTL18, MPZL1, MUC1, MYOC, NES, OR10J5, PAQR6, PEAR1, PVRL4, RRNAD1, RXFP4, RXRG, SELL, SELP, SH2D1B, SLAMF1, SLAMF7, SLC19A2, SLC25A44, SLC9C2, THBS3, TMCO1, TNFSF4, TTC24, UBQLN4, VANGL2, XCL1 -> Module 1078 (enriched for regulation of immune response)
CHMP5, CHMP6, CLTC, HGS, PIK3C3, PIK3R4, PTPN23, RAB7A, SNF8, STAMBP, TFG, TSG101, UBAP1, USP8, UVRAG, VPS16, VPS18, VPS25, VPS33A, VPS36, VPS37A, WDR7 -> Module 1079 (enriched for multivesicular body assembly)
